GSE149468 Fasting-2Hrs Mm Stomach
Homo sapiens, Enrichr library Diabetes Perturbations GEO 2022

Study: GSE149468
Set type: genes differentially expressed in disease samples or models against controls
Resource: https://appyters.maayanlab.cloud/#/Gene_Expression_T2D_Signatures

Up-regulated or higher (151):
BLK, MALRD1, HAMP, PRSS1, C8A, CCDC78, RPGRIP1, EIF4EBP3, APOA5, FGB, BHMT2, KRT16, RARRES1, CPA1, ERMN, LSMEM1, DNAH14, HPD, ATP8B3, TFEC, UGT3A1, CPA2, CELA3B, ALB, ISG15,
FGA, TFR2, REC114, KLHL10, ADAM18, FAM47E, BTLA, CDH26, MBL2, GPR174, PAX5, DYRK3, POU1F1, FAM228B, SLC22A7, AADAT, GLDN, MYH13, PDC, HSPB9, HPX, DMP1, QRICH2, SYCN, EPHA6,
C6, CTRB1, FCRLA, SIM1, EDDM3B, CATSPERD, IDO1, AGXT, MAS1, GABRG1, HRG, CYP1A2, SERPINI2, AGMAT, PZP, APOA2, HOXB9, DDX60, OTOA, CPB1, BHMT, LRRC63, DDI2, SPINK1, CDH23,
DMGDH, ANGPTL3, SLC15A5, GCGR, PRSS2, RNF212, SPP2, S100Z, TPTE, SPRR1B, AMDHD1, CIMIP2B, IAPP, MS4A1, CCL3, POU5F1, SYTL3, PHEX, CLDN19, APOC3, GABRD, ADRA1D, DNAAF1, BATF3, SAXO4,
PAH, CPN2, ASIC3, UBD, APOH, TDO2, CTRL, PON1, PNLIP, RPE65, TREML4, KNG1, CRYBA1, SLC6A13, DIO3, MPO, GP2, FGF21, FCRL1, UGT3A2, CD200R1, HUS1B, KRT77, KCNG3, PLG,
CELA2A, CDH6, APOC1, SERPINA6, CLDN24, GALNT13, TTLL9, ANKMY1, IL5, PPBP, LEP, RIIAD1, IDO2, SLC17A2, GRIN2B, C9, F12, SPRR2F, UROC1, UPK2, FTCD, HGD, SLC38A8, PRODH2, SLC5A2,
NANP

Down-regulated or lower (175):
GAD1, RBM11, HCN4, ELFN2, DLEU7, AMER3, MFRP, GPR22, C1QL2, ECEL1, PTCHD1, OMD, GRM6, TREM1, CABP4, PCDHB9, FABP7, IRF4, SNTG1, IL1RAPL1, SH2D5, ROBO3, LHX3, UMOD, TMEM178B,
GJA8, CNTNAP2, KLF12, GPR45, ADAMTS4, RHD, TM4SF20, ERMAP, ATP2B3, DEFA3, LRRTM4, ASGR2, HS3ST4, ACAN, ANGPTL4, CSRNP3, TLL2, MAP7D2, EML6, TMEM163, CHRNA5, DLX1, RNF125, XKR5, GNAT2,
OPRK1, ASIC2, FXYD2, MYT1L, SYTL5, TMEM63C, GPR63, SCML2, PCDHGB2, MOBP, SYT4, SLC25A2, IGSF9B, AGTR2, CD6, HAPLN3, EFCC1, GIPC3, FRMD7, MOAP1, TLR8, TPH2, VWC2, CLEC4E, CNR1,
PRSS35, CNTN1, GPR17, SERP2, GPR183, RIMS4, ANKRD45, UBAP1L, GDF6, KY, ADNP, CACNG5, DYNC1I1, HAS1, PCDHGA1, UBE2QL1, CLDN22, SAMD11, ADCY8, CDHR1, HSD17B1, PRR5L, NTN5, NEUROD1, REG3G,
SLC5A7, B3GALT2, RNF180, DIRAS1, SUSD5, VWA3A, PCDHA12, ZBTB16, B3GNT4, UGT1A5, CYSLTR2, ABHD15, SIX6, CSMD1, SFMBT2, ZBED5, CLDN6, MMEL1, NPHP4, CCL17, SAMD13, TUB, HTR3B, WDR93, CCDC142,
STXBP5L, PDK4, HOXD3, GRIK1, LRRTM2, A1CF, PABPN1L, NCAM2, OTOGL, PRSS3, P2RY10, MUC16, ADGRG4, CXCR6, ITLN1, SLCO4C1, ZBED6, AFF2, LONRF2, PATE2, VGLL2, SLC45A1, TRIM31, MADCAM1, KCNJ9,
ANKRD53, CYP26B1, LRFN2, RBM46, PRRT2, C1QL3, GDF1, RPS12, TMEM174, SLC6A15, DLX6, MAB21L2, EGR3, NEK10, PLXNB3, R3HDML, RSPH10B, DLX2, EYA4, NOX1, IL31RA, MYH4, PLCD4, SMIM17, FAM163B
